Gene list: 7d ANIT
Species: Rattus norvegicus
Database: Enrichr library TG GATES 2020
Set type: genes differentially expressed in rat or human cells and tissues after a compound
Resource: https://toxico.nibiohn.go.jp/english/

Genes (407):
Aass, Abcb1a, Abcc8, Abcg5, Abcg8, Ablim1, Ablim3, Ackr4, Acox2, Acp3, Adck5, Aff4, Afp, Ago2, Ajuba, Akr1c1, Akr1c12, Akr1c3, Aldh1a1, Aldh1a2, Alkbh2, Amacr, Anxa1, Anxa2, Anxa4,
Anxa5, Anxa7, Aoc1, Apon, App, Aqp9, Armcx3, Arpp19, Ash1l, Atl3, Atp2b2, Atp8a1, Awat1, B3galnt1, B4galt5, Bcl3, Bicd2, Btg2, Btg3, Bub1, C1rl, Ca3, Capn2, Caprin2, Casp12,
Cav2, Cblc, Ccl26, Ccn2, Ccnd1, Ccno, Cd24, Cd276, Cd44, Cd63, Cd9, Cdc20, Cdc42ep1, Cdc42se1, Cdca3, Cdkn1a, Cemip2, Cers6, CFM1, Chpf, Cldn10, Cldn3, Cldn4, Cldn7, Clec2d2l2,
Clic1, Clic2, Cmya5, Cnpl, Col1a1, Col1a2, Col4a1, Col5a2, Col6a2, Col6a3, Colec12, Comp, Coro1a, Cox7a1, Cpa3, Cped1, Cr1l, Crem, Cryab, Cst7, Ctbp2, Ctdspl, Cxadr, Cxcl1, Cxcl16,
Cxcl6, Cyb561, Cyp1a1, Cyp1a2, Cyp3a9, Cyp4f17, Cyp51, Cystm1, Dab1, Dact2, Dag1, Dcdc2a, Dclk1, Dcn, Dctn1, Ddhd2, Dixdc1, Dlgap5, Dpysl2, Dspp, Efhd1, Lbp, Ehhadh, Elapor1, Emp1, Enc1,
Enpp2, Epb41l5, Epcam, Epha3, Eppk1, Esrrg, Ets2, Exoc8, Extl1, Ezr, F11r, Far1, Fbxw17, Fgf1, Fhl2, Fmo1, Fmo5, Fn3k, Foxh1, Frmd6, Fxyd3, Fxyd5, Gabbr1, Gabrp, Gadl1,
Gas6, Gjd3, Glipr1, GM13377, Gnai3, Gpt2, Gpx2, Grb10, Gria3, Gsn, Gstm3, Gstp3, Gucy1b2, Hmgcr, Hmgcs1, Hnrnpa2b1, Hsd17b2, Hspa1a, Hykk, Ifgga2l1, Ifngr2, Il2rg, Il33, Impa2, Inhbb,
Inhbc, Inmt, Irak3, Ivd, Jag1, Jun, Kcnk5, Kifc3, Klf6, Krt18, Krt19, Krt7, Krt87, L3hypdh, Lamc2, Lcn2, Lcp1, Lepr, Lgals3, Limk2, LOC100912602, LOC102550246, LOC102550606, LOC102552343, LOC134484068,
LOC501038, Lox, Loxl1, Lpl, Lrrfip1, Lyz2, Lztfl1, Magee1, Magi3, Map1b, Map1lc3a, Map2, Map4k4, Marcks, Mcpt1, Mdh1, Meox2, Mgp, Mios, Mmp12, Mmp15, Mpdz, Msln, Mup4l1, Mvp,
Myadm, Mybl1, Myh10, N4bp2l1, Nat8, Nectin2, Neurl3, Nfkb2, Nipal2, Nipsnap2, Npdc1, Nrg1, Nrtn, Nupr1, Nusap1, Ocln, Olr59, Orc3, Otulinl, Pak1ip1, Palmd, Papss2, Paqr9, Pard6b, Parpbp,
Pde4b, Pdgfa, Pdzph1, Pea15, Pfkp, Phf19, Pik3ap1, Pkia, Pkp2, Pla1a, Plce1, Plcxd2, Plin3, Plod2, Plpp2, Plscr1, Postn, Ppia, Ppif, Ppl, Ppm1k, Ppox, Ppp2r1b, Pradc1, Prkaa1,
Prnp, Prom1, PRSS43, Prss8, Psat1, Psma7, Psmc6, Pter, Ptk7, Ptn, Pvr, Pxmp4, R3hdm2, Rab40b, Ramac, Raph1, Rbbp8, Rbms1, Relb, Rem2, Rflnb, Rgs5, Rhbdf2, Rhob, Rhoc,
Ripk2, Rmdn2, Rnase1l2, Rnd1, Rras, RT1-Ba, Rtn4, S100a10, S100a11, S100a6, S1pr2, Sctr, Sds, Secisbp2l, Sectm1b, Sema3c, Sephs2, Serpina6, Serpinb1a, Sfi1, Sh3bgrl, Shmt2, Shtn1, Sik2, Sirpa,
Slc13a4, Slc16a10, Slc17a1, Slc22a23, Slc22a8, Slc25a24, Slc25a48, Slc2a5, Slc34a2, Slc44a4, Slc4a4, Slc66a3, Slc6a9, Slco1a6, Smim22, Sncg, Sox4, Spag9, Spc25, Spint1, Sptan1, Sptbn1, Sqle, Srd5a1, Srd5a3,
Sri, St14, Stac3, Synpo, Tagln2, Tax1bp3, Tbcel, Tbl1x, TCPM1, Tead1, Tgif1, Thbs4, Thnsl1, Thoc5, Timp1, Tjp2, Tjp3, Tlk1, Tmcc3, Tmem163, Tmem184b, Tmem43, Tmem50b, Tmem87b, Tnfaip3,
Tnfrsf12a, Tnfrsf9, Tollip, Tpm4, Trib1, Trim47, Trio, Trip11, Trip6, Tsc22d4, Tspan12, Tspan8, Tspo, Tsx, Tusc3, Tut7, Ubd, Ubtd2, Ucp2, Unc5cl, Urad, Veph1, Vim, Vxn, Wfdc21,
Wwc1, Xpnpep2, Zbtb20, Zdhhc2, ZFP750, Zscan5b
